Organism: Homo sapiens
Source: Enrichr library Kinase Perturbations from GEO
Set type: genes differentially expressed after knockdown, knockout, mutation or overexpression of the named gene
Resource: http://www.ncbi.nlm.nih.gov/geo/

Up-regulated or higher (300):
ATP1A1, ADRA1A, GSTP1, MT1E, NIFK, LCN2, OSBPL5, AHNAK2, MT2A, NBL1, GALNS, LRP4, CCT5, ZBTB16, BOP1, VNN1, MDN1, ABCA12, SLC6A15, DSG3, PIK3R1, VSTM2L, CDC20, GTF2E2, MT1X,
H2AP, SLC22A15, PSKH2, FPR1, SCNN1B, ACO1, LINC02913, RAC1, PNLIPRP3, ZNF185, LRRC59, PROSER2, ZNF532, TMEM63C, PHACTR3, ATP2B2, TIMM22, C3, PIM3, CSTB, RRP1, KLF13, DNHD1, KLF5, PSMC3,
KRT14, GALNT5, CLCN6, MRPS25, OXNAD1, KRT17, DIXDC1, SCNN1G, DUSP16, SEMA6A, BIRC3, BCL6, PLBD2, LAMC2, WFDC2, TP53I3, LSS, RIMBP2, ADGRF2P, NSDHL, MCOLN1, ABLIM3, CAPG, CEP76, HSPA12B,
CEBPB, GRINA, GSTM2, LAMC3, PRPF19, ANKLE2, LOX, NFIL3, LAMA3, KRT6A, NAV2, MAP2K3, HECW2, TBXAS1, KLHDC4, NOS1AP, NXF5, ZWINT, LRRC58, S100A16, TNIP1, RHOA, IRS2, NEDD4L, TM4SF19,
KRT16, SGK1, HECTD3, NACA, PVR, OR9A4, EPS8L3, ZNF540, EIF3A, GEMIN4, MIR1-2, OPLAH, SH3BP4, IL17RD, CORO1C, EBNA1BP2, AKR1B1, HDAC7, TCERG1, NEBL, DSP, RXRA, ERG28, C1orf21, MYL3,
DAPK2, DEFB4A, NEUROD6, KRTAP10-8, OR4C3, PRR21, MT1L, IMP4, NARS1, WSB2, SLC43A3, FKBP4, PAX9, DTYMK, BIN3, SAE1, ITPR3, MAST2, SAA4, TSPO, CD55, ABHD5, RIPOR2, RTBDN, PON2,
DAGLB, AGPAT3, OTX1, PITRM1, BMP2, ADCY3, EDEM1, ODC1, TGM6, SOD2, MED30, SAMD8, SLC16A14, GRHPR, TMEM204, RRP1B, FOXF2, SLC7A14, CYP26B1, ELOVL5, CFAP52, UBTF, SYN3, UNC5B, LPIN1,
ASS1, CDV3, NLRP13, CCS, OPTC, EPB41L4B, TLR2, ZPR1, FOXO1, MFAP5, CFB, FAM110B, TTLL12, SNORA55, ACSL1, MARCHF9, S100A9, TMTC1, NDUFAF2, KARS1, TGM1, HDGF, GRAMD2A, LAP3, TNFAIP3,
CRIM1, PDC, TEK, WRNIP1, ERGIC1, VSIG10, BNC1, CPE, DDX17, SLC39A8, BCAR3, CYP51A1, KRT7, TRMT5, SEC13, SLC2A5, TNS4, MIF, SQLE, PRMT5, MUC1, HIPK2, PID1, ERRFI1, DLG5,
TBC1D8, EBP, ADGRG2, PDZK1IP1, ST3GAL4, WEE2-AS1, GALNT15, KDR, ADAMTS9, NFKB2, NPM3, SDCBP, MAFB, KTI12, LOC100128310, WWC1, ADAT2, TRIM29, SERPINA1, PPL, MRPL50, EIF3B, B4GALT5, TTC4, STOM,
PRXL2C, SLC8B1, PDZD2, AGO2, B4GALT7, AKR1C1, OR2L3, LINC01561, HSD17B2, SOX15, PDXK, LPIN2, PPP1R14C, OR6K2, COASY, SCNN1A, KRT10, MAVS, FGFBP1, SAA2, MIR29B1, RPS24, FOSL2, ZNF334, ALPP,
NADK, MAMLD1, MIR137HG, TFCP2L1, TRMT6, TCERG1L, DDB1, S100A8, DNER, JPH2, ANK1, WNT2B, JRK, SDC4, NPTX2, TMED10, CFAP95, C1S, DDX21, WDR74, LARP1, TSPAN14, PRAME, SLC4A4, C22orf46P

Down-regulated or lower (300):
ABI2, ACAA1, ACO2, ACP3, ACTB, ACTG1, ACTN1, ADCY9, ADGRG1, AFAP1, AGBL5, AGMO, AK3, ALG14, ANKRD22, ANPEP, AP1M2, AP1S1, AP2M1, APP, ARF2P, ARF3, ARHGEF17, ASCL4, ATP10D,
ATP6V1B1, ATP9A, ATRAID, AZGP1, B4GALT3, BCAP31, BTN3A2, CACHD1, CANT1, CASP3, CD300LD-AS1, CD58, CD63, CDA, CEACAM1, CERS2, CHRM3, CLMP, CLPTM1, CNN2, CORO2A, COX8C, CPNE2, CRAT, CSTF2T,
CTCF, CTSA, CTSB, CTSD, CTSH, CYBRD1, CYP1B1, CYP4F11, CYTH2, DAB2, DAZAP2, DBN1, DCAF7, DCTN3, DDR1, DELE1, DNAJC14, DPF2, DPY19L3, DRC3, EDC3, EGR1, ELF3, EMC4, EPB41L1,
EPHB3, ERBB3, ERGIC3, ETFB, ETFDH, ETS1, EXTL3, F2RL1, F3, FAM107B, FH, FLNB, G6PC3, GDI1, GJC1, GOLPH3, GOT2, GPR155, GPX4, GSS, GUSBP11, HEBP2, HECTD2, HEG1, HIGD2A,
HINT2, HMGCL, HOXA9, HTR2B, HYLS1, ICA1, IDH3A, IDH3G, IER2, IFITM10, IL4R, INPP5K, INPPL1, IQCE, IQSEC1, ITGB5, ITPK1, JUNB, KCNK2, KIF13B, KLF10, KLHL12, L1CAM, LAMA4, LIF,
LITAF, LOC100128233, LRIG3, LSR, LTBP1, LY6E, M6PR, MACROH2A1, MADD, MANBAL, MAP3K9, MAPKAPK2, MCAM, MCM2, MCRS1, MGP, MICAL2, MINPP1, MIR145, MIR301A, MOCOS, MOCS3, MOK, MRPL53, MRPS7,
MTMR12, MYH15, NDUFA2, NDUFB1, NDUFS2, NIPSNAP1, NNT, NPTN, NR4A1, NRXN1, NSMCE1, NTRK2, NUCB1, OSBP, OXA1L, PAF1, PARP11, PBX1, PC, PDE5A, PDK2, PGAP3, PHB2, PHLDA1, PIP4P1,
PLCG2, PLD1, PLEKHG1, PLPP3, PPP3CA, PRICKLE1, PRKAR1A, PRLR, PRPF8, PSAP, PTGER4, PTGS1, PTK7, PTPA, PTPRE, PTPRF, PTPRU, PXDC1, RAI14, RALA, RBM47, RDH10, RHOD, RHOQ, RIN2,
RNF17, RNF19B, ROBO1, RTKN2, SAMD10, SAP18, SATB1, SDHA, SEC14L1, SEMA3B, SEMA3F, SERPINB1, SERTAD4, SF3B3, SH3GLB2, SHISA5, SIK1, SIPA1L3, SLC12A9, SLC35E2A, SLC37A1, SLC4A11, SMARCC2, SMIM11, SMOC1,
SMPD1, SMUG1, SNAPC5, SNORA70E, SORL1, SOWAHB, SPACA6, SPATA16, SPINT2, SPR, SPRED1, SPTAN1, ST14, ST6GALNAC2, STARD8, STK10, SULF2, SUMF2, SUN2, SYNPO, SYT8, TBC1D1, TCEAL1, TCF25, TGIF1,
THRB, THSD4, TINAGL1, TLR3, TMC4, TMC6, TMEM139, TMEM59, TMEM94, TMX4, TNFAIP2, TNFRSF11B, TNFSF10, TNFSF15, TNS3, TPM4, TRDN, TTC19, TTC39C, TUBGCP2, TUFM, TXN2, UBB, UFD1, UFM1,
ULK3, USP11, VPS37B, VPS72, VTCN1, WBP1, WDR1, WDR6, WLS, WWTR1, YAP1, YIPF3, ZDHHC1, ZFP36L1, ZFYVE1, ZMIZ1, ZNF180, ZNF362, ZNF490, ZNF608, ZNF766, ZNF827, ZSCAN12, ZSCAN2, ZSWIM4

Set: ERBB3_drugactivation_31_GDS4361
Study: GDS4361
